Set: Precise Cug Myotonic Dystrophy GSE127809 2
Species: Mus musculus
Database: Enrichr library RNAseq Automatic GEO Signatures Mouse
Study: GSE127809
Set type: genes differentially expressed between conditions of a GEO RNA-seq study

Up-regulated or higher (250):
Tnk2 Apbb2 Serinc5 Fam53b Slc9a1 Szt2 Ano3 Parp8 Tirap Dyrk1b Phex Adcyap1r1 Pak1 Sntb2 Cntnap2 Col4a3 Fam219a Slc43a2 Acvr1b Chac1 Ptprs Fgfr1 Zfp503 Sspn Scd2
Polr2a Zmiz1 Nfatc2 Ralgds Trim11 Ctdsp2 Erg B3gat1 Scube2 Cdkn1b Pxdn Bcorl1 Pms2 Deptor Mpzl1 Adam11 Tenm4 Mc5r Sema6a Carm1 Cep131 Per3 Gm9821 GM9864 Acvr2b
Ccdc88c Spry1 Wnk2 Atp8a2 Tle4 Anxa11 Cacna2d4 Stk35 BC023105 Lix1 Exph5 Gm10118 Lrtm2 Cpne2 Dop1b Kmt2b Apex2 Flrt1 Nrep Slc30a1 Pik3cd Ano1 Kdm5b Mdga1 Galnt15
Zmynd8 Hcn2 Adnp Actg2 Csf2rb2 Kdm2b Patz1 Sobp Gm16531 Bicra GM10800 Asb16 GM26602 Mpz Kcnn2 AC109138.1 Col3a1 Plcl2 Rnf150 1110002E22Rik Trp53i11 Spns3 Pln Myo5c Ccrl2
Pik3ip1 Cecr2 Mamstr Pdcd4 Map1b RP23-478B10.1 Prepl Spns2 Inppl1 Asxl1 Gemin4 Gxylt2 Vash2 Aqp4 Bcl7a Rtl1 Hmgn2-ps Pla2r1 Sort1 Irf2bpl Ddi2 Carns1 Rab43 Rabep2 Fbxl20
Prex1 Myo1a Zfp46 Ptch1 Vipr1 Fzd4 Ky Sln Pax7 Wipf3 Trim7 Nr3c2 Ccdc69 Bhlhe41 Hs2st1 Pitpnm2 Mafa Hip1 Bcl9 Ppp4r1l-ps Smarca2 Bcl9l Ctnna3 Gja1 Klhl33
Wipf2 Cdkn1a Atxn1 Slc43a1 Neu2 Carnmt1 Cd247 Cpd Cpeb2 Ngfr Prom1 Slc45a4 Pald1 Asb18 Ltbp3 Trp53inp1 D430041D05Rik Sntb1 Zc3h6 Sbk1 Xpr1 Sema6c Mylip Marcks Six4
Dgkz Gm14388 Tll1 Scarb1 Tmem131 Dbp Ube4b Abca1 Dnmt3a Prr12 Mlec Gramd1b Sec14l5 Zdhhc20 Col6a5 Cnnm3 Hdac9 Cdh23 Cilp GM10718 Dll4 A930018M24Rik Gamt Slc12a2 Tnrc18
Atcay Cd276 Apcdd1 Frzb Eda2r Atosa Gab1 Papss2 Aox1 Lmnb1 Edn3 Rnf123 Tsc22d4 Setd1b Cdc14b Lrrc36 Fam171b Klhl23 Gm904 St8sia4 Zbed6 Mafb Fryl Stxbp6 Paqr9
Glcci1 Tet1 Ets2 Pik3c2b Pde4a Plekhh3 Tet3 Ablim3 Adrb2 Sema6b Pfkfb3 Csf2rb Mrtfa Ano8 Erbb3 Nfic Nell2 Castor2 Fam78a Itgb6 Nos2 Adora1 Tbx20 Foxo6 Cxxc5

Down-regulated or lower (250):
2310057M21Rik, 6430548M08Rik, 9330159F19Rik, Abra, Acta2, Actn2, Acvr2a, Adamts1, Afg1l, Alpk2, Alpl, Ankrd2, Ankrd23, Anxa2, Anxa3, Arf2, Arhgdib, Asb11, Asb5, Atf4, Atp6v1a, Axl, Banp, Bmal1, Btaf1,
Bud31, Ccdc50, Ccl6, Cct3, Cd63, Cd74, Cebpz, Ciapin1, Clu, Commd9, Cpeb1, Cpm, Crip1, Cryab, Csrnp1, Csrp1, Cst6, Cxcl11, D5Ertd579e, Ddit3, Ddx3x, Dnaja1, Dnajb2, Dnajb4, Dnajb5,
Dok7, Dph3, Dusp16, Ednrb, Eef1e1, Eif4a-ps4, Emg1, Eya1, Fabp3, Fam120b, Fgfr3, Fhl1, Flcn, Fxyd6, Gbp10, Glod4, Gm10177, Gm10443, Gm10638, Gm15387, Gm15425, Gm15426, Gm15459, Gm15801, Gm17087,
Gm20422, Gm4202, Gm43841, Gm4459, Gm8424, Gm8783, GM9747, Gm9847, Gnl3, Gpat3, Gpr157, Gpr176, Gstm2, H2-Aa, H2-Ab1, Heg1, Hsp90aa1, Hsp90b1, Hspa1l, Hspa5, Hspa8, Hspb7, Hsph1, Ifi27l2a, Ifrd1,
Impact, Irs1, Irs2, Kbtbd8, Klf10, Klhl30, Klk10, Ldhb, Lmcd1, Lpin1, Lrp13, Lrrc52, Ly6a, Lyz1, Map3k14, Mbnl2, Lpcat4, Medag, Mettl23, Mfge8, Morf4l2, Mrpl12, Mrps18a, Myl6, Myl9,
Myog, Myoz2, Nfil3, Nherf2, Nme1, Nol12, Nolc1, Nop2, Npr3, Nr4a1, Nr4a3, Ntmt2, Optn, Otub2, Otud1, P4ha1, P4ha2, Padi2, Pde10a, Pde4d, Pde7a, Pdia6, Pdlim1, Pdlim5, Perm1,
Pgam1, Pgam1-ps2, Phb1, Plekhb1, Rbp7, Popdc2, Ppargc1a, Ppp1r15a, Ppp1r27, Ppp1r3c, Rab30, Rab7, Rcan1, Rel, Rgcc, Rnaset2b, Rnf121, Rpl10-ps3, Rpl18, Rpl31-ps8, Rpl35, Rpl36, Rpl36al, Rpl38, Rpl7l1,
Rprd1a, Rps18-ps6, Rps2-ps10, Rps25, Rps3, Rpsa, Rrp15, Rrp8, Rxrg, S100a1, S100a10, S100a6, Sap30, Sars1, Sdc4, Siah1a, Sik1, Slc16a1, Slc20a1, Slc25a36, Slc25a5, Slc38a2, Slc38a3, Slc39a10, Slc47a1,
Slc4a4, Slc8a1, Slc9a2, Smarcad1, Snrpd2, Spink11, Spsb3, Srsf3, Srsf7, Srxn1, Stbd1, Stip1, Stmn2, Tagap1, Tecpr2, Thbd, Thbs4, Tiam2, Timm10, Tle3, Tm4sf1, Tmed1, Tmem140, Tmx2, Tnfrsf12a,
Tpm4, Tppp3, Tpra1, Tuba1a, Tuba1b, Tuba1c, Tuba8, Tubb2a, Tubb4b, Ube2g2, Ugp2, Uqcc2, Vegfa, Wdr1, Xkrx, Xtbd1, Yipf7, Zbed4, Zdhhc23, Zfp180, Zfp27, Zfp639, Zfp770, Zmat5, Znhit1
